Organism: Homo sapiens
Source: Enrichr library LINCS L1000 Chem Pert
Set type: genes differentially expressed after treatment with a drug or compound
Resource: https://clue.io/

Up-regulated or higher (13):
- AAGAB (alpha and gamma adaptin binding protein)
- AKAP13 (A-kinase anchoring protein 13)
- ANXA2P2 (annexin A2 pseudogene 2)
- APOC4 (apolipoprotein C4)
- ASGR2 (asialoglycoprotein receptor 2)
- CCDC25 (coiled-coil domain containing 25)
- CMPK1 (cytidine/uridine monophosphate kinase 1)
- CPNE3 (copine 3)
- DTX2 (deltex E3 ubiquitin ligase 2)
- IL27RA (interleukin 27 receptor subunit alpha)
- IVD (isovaleryl-CoA dehydrogenase)
- LOC220594
- ZNF329 (zinc finger protein 329)

Down-regulated or lower (12):
GAPDH, ATG9A, EPHA3, DBH, PTGES, ZNHIT6, JADE2, ZNHIT2, ZNF783, LPGAT1, ZNF79, PTPN13

Set: CPC015 MCF7 6H-tolmetin sodium salt dihydrate-10.0
